Organism: Homo sapiens
Source: Enrichr library RNAseq Automatic GEO Signatures Human
Set type: genes differentially expressed between conditions of a GEO RNA-seq study

Up-regulated or higher (250):
HIF1A, FLNB, SEC31A, ITGAV, BSG, CNOT1, ESYT2, UBR3, EEF1A1, PCM1, FUBP1, FCGRT, LARS1, CD151, SPP1, BLTP1, ANKHD1, FTL, THBS1, CLIC4, TMEM123, LDHA, CRIM1, PTTG1IP, RPL13,
ANKRD17, CHD9, ASH1L, SYNE2, BHMT, GLG1, ADAR, SLC38A2, ZC3H11A, CCND1, RPL3, MYH9, RPL13A, SRSF1, GNS, TMSB10, EIF4A2, UHMK1, SRSF5, AP000769.1, PGK1, PPP1R15A, TIA1, TTC3, LAPTM4A,
HLA-DRB1, MARCKS, ID2, SLC3A1, COXFA4L2, USP22, ZNF354B, PCBP2, EEF1G, TGFA, APP, FNDC3B, SLC5A3, ENO1, GLS, TPR, EIF4A1, PSAP, CEP350, RPN2, UGCG, RPL18, ATP13A3, LAMB2, H1-4,
HLA-A, CUBN, HLA-DRA, EPRS1, HLA-C, FAT1, FTH1, TLN1, VMP1, SLC25A6, CTNNA1, NBEAL1, DPYSL2, HNRNPU, DDX17, CLK1, NDRG1, BNIP3L, RASA1, IRF2BP2, CTSB, VCAM1, ZNF395, MAT2A, ENPP3,
IGFBP4, CP, DDIT4, BIRC6, ERBIN, GANAB, CSNK1A1, CLSTN1, NONO, CD24, THOC2, WDFY3, RPS5, SERPINE1, AKAP13, HP1BP3, ARRDC3, MATR3, MARCHF6, HECTD1, RPLP0, PLK2, EZR, GOLGB1, HSPA9,
ZNF207, RACK1, ALDOA, MYO1C, TXNIP, HNRNPA1, MAP3K2, FOSL2, SPAG9, CALR, DYNC1H1, HSPA5, UBC, ATL3, NIPBL, PNISR, AHNAK, VIM, TMED2, ACTB, FLNA, NUCLEOLIN, OS9, PDIA3, ZNF460,
HLA-DPA1, OGA, XPO1, MAF, MBNL1, ACLY, PFKP, UBXN4, MACF1, ITM2B, KLF6, STAG2, CLU, WSB1, PHB2, PPP1CB, CANX, SACK1A, RPS19, UTRN, MET, HSP90B1, MKLN1, RPS11, SMARCA1,
SAT1, GOLGA4, SLC2A3, PARP14, RPS2, OGT, FXYD2, AFF4, CEBPD, MED13, LRP2, TUBA1B, GAPDH, DENND4C, PLLP, IGFBP5, NR3C1, SMG1P3, IL6ST, FCHO2, FBXL5, JUN, APOE, PICALM, PRPF8,
ANXA5, CHD1, HNRNPA2B1, AKAP9, RBM39, TRIP12, GTF2I, PKM, WDR26, DMXL1, MIF, U2SURP, ANXA2, TMBIM6, VEGFA, RBMX, EEF2, TNS3, HLA-B, STAT3, SON, LUC7L3, ZNF638, IQGAP1, ENPEP,
B2M, COPB1, ZFHX3, SF3B1, HNRNPH1, SLC35F5, ACTG1, EGLN3, PEBP1, EGLN1, DYNC1LI2, ACAD11, VPS13C, CTNND1, TPI1, FRYL, CAV1, RPL6, USP9X, KMT2E, NNMT, ATRX, ANO6, TGOLN2, SFPQ

Down-regulated or lower (250):
TMEM132B, LST1, PAK6, ESYT3, WFIKKN2, MYBPH, ONECUT2, MUC12, NBPF6, AQP7P4, SYT2, KRT8P18, MT-ATP8, CYP4B1, GHRHR, MT-ATP6, MTRNR2L1, ROPN1, SYT7, OR4K8P, RBP3, CAMK2B, FAM90A24, ADGRA1, OTOG,
SLC12A5, GTF2IP13, TBC1D29P, MTND2P28, POTEI, CTXND1, RP11-290H9.2, ZNF469, ZFHX4, BEGAIN, COL7A1, SPTB, RP11-726G1.1, DOCK3, RP11-460E7.8, CDRT15P14, CACNA2D4, CYP11B1, CARMIL3, TCP10L3, KCNA1, SPATA31D1, RP11-17M15.2, OVOL1, ZNF705D,
PSG3, SFT2D3, PRR23D1, GALNT8, TRIM42, TBC1D26, BSN, MT-ND5, FAM90A23, OR51R1P, FREM3, MUC2, CACNA1E, RP11-822E23.6, LRRC3B, TP73, PSG5, RP11-735A19.2, LPAL2, LA16C-3G11.7, MST1L, TBC1D3P3, CCDC13, MTRNR2L8, BPIFB2,
TRPV6, CHIA, MTRNR2L11, SLC13A2, IGSF9, ASPNAT, AC005014.5, MUC5B, RP11-368M16.10, KCNH1, PRSS45P, NPAP1P6, LRRK1, AC068279.3, AC009299.4, MTATP6P1, ASB2, RBPJP2, NRXN1, PRAMEF34P, RP11-321E2.10, USP6, ZNF70P1, MT-CO2, TNNI1,
MICC, CLDN22, REXO1L2P, GRIN2B, CH17-212P11.6, TMEM108, SSPOP, BX004987.1, KSR2, MTND1P23, EPB42, MUC17, DCLK3, PRSS50, CHD5, HHLA1, MTRNR2L12, MTATP6P7, IGSF5, TNPO1P3, LLNLF-173C4.2, ARPP21, SCN10A, RP11-846F4.6, NPY4R,
KLHL40, MT-ND1, GOLGA2P1, CH17-248H7.3, LHX8, ADAMTS14, MAT1A, KRT34, CHRNA4, GARIN4, MT-ND2, KRT75, ASIC1, ASTN1, AIRE, AIFM3, SLC1A2, CYP4F35P, RP11-341A11.3, DOK7, PRSS1, COL6A4P1, OR2H1, KIRREL2, MROH2A,
TEKT4P2, ATXN3, ADAM11, LRFN2, RP11-152F13.10, SPEG, TG, MTRNR2L6, SBK1, RP11-529A4.4, TNFRSF13B, MT-ND4, GASK1A, EVX2, FRMD1, RP11-574M7.1, RP11-216M21.1, CACNA1G, GRIN3A, ELOA3DP, RP11-104C4.2, DUX4L18, CDCP2, FAR2P1, WNK2,
OR6B3, ARHGEF4, SLC6A2, MROH6, GJD2, FAM27E3, IL36G, CLCNKB, MUC3A, NELL1, HRH3, VSX2, RXFP3, LINC03124, KIF1A, TCERG1L, SMOC1, FLNC, ST8SIA2, GOLGA7B, GRIN2C, ADGRB1, MUC16, SLC6A17, CACNA1I,
ROCK1P1, ADAMTS7P1, KRT13, RPS12P18, RP11-128B16.5, RP11-597A11.4, MUC4, MUC6, TCHH, C13orf42, PRAMEF12, KCNJ12, KRT17, FRMPD2, CFAP46, SPATA31D3, MT-ND6, SLC22A14, LPA, RP11-250H24.2, C10orf105, RET, PTPRT, RP11-101E5.7, MUC5AC,
TUBB8, KRT76, AC079355.1, CHRM2, SLC6A11, RP11-98J23.1, PSAPL1, KCNJ9, XIRP1, ST8SIA3, SYN2, ALK, COL20A1, PITX2, ABHD17AP4, MT-CYB, ERVW-1, GPR26, DUOX2, KRT5, GABRP, TRPM5, DLX4, CROCC2, KCNA2

Gene set: Exosomal Circrnas Irradiation Repopulation GSE132678 1
Study: GSE132678
